Organism: Homo sapiens
Source: Harmonizome dataset NIBR DRUG-seq U2OS MoA Box Gene Expression Profiles
Set type: drug perturbation
Association: gene-drug perturbation associations by differential expression of gene following drug perturbation
Measurement: gene expression by RNA-seq

Increased expression (6):
RPS10-NUDT3, S100A2, THOC6, S100A6, ZMPSTE24, LSM7

Set: CB-40-DA30_10uM
Dose=10uM, (5-Chloro-6-((6-methylpyridin-3-yl)amino)pyridin-3-yl)-((2R)-2-ethylpiperidin-1-yl)methanone, mgluR5 Antagonists targeting GRM5 (Novartis, 23725699)
Link: https://pubchem.ncbi.nlm.nih.gov/compound/23725699
